Gene set: CPC016 SKB 24H-vincristine sulfate-10.0
Species: Homo sapiens
Database: Enrichr library LINCS L1000 Chem Pert
Set type: genes differentially expressed after treatment with a drug or compound
Resource: https://clue.io/

Up-regulated or higher (45):
ABCA2, ABHD2, ACAA2, ADD3, ALG8, ANXA2P1, AP3S2, ASS1, BUB1, C5, CA14, CBLL1, CD3E, CD40, CDC25B, CEACAM5, CIDEB, CYB5A, DCAF6, DHRS7, DPP3, DYNC2LI1, EIF4EBP1, EP400, FKBP1A,
FLNA, FLT1, FYN, GAA, GUCY1B1, H4C4, HBB, HTR5A, JPT2, KHDC4, KIAA0753, LEPR, LOXL1, MPC2, NALF2, RMC1, SFN, THAP11, VIPAS39, YRDC

Down-regulated or lower (47):
ACAA2, ADAM17, AGRN, AKR1A1, AOX1, APOOL, ARHGAP33, ARHGAP35, ASF1A, ASMT, ATP2B1, CA4, CCND1, CCND2, CDK10, CHERP, CLCA2, CNIH1, COPS8, COPZ1, DSN1, ECEL1, ECPAS, EN1, HCG4B,
HDAC6, IFRD1, KCND3, KIAA0319L, KLHL26, LHFPL6, LOC220594, LONP2, LOXL2, NPEPL1, NPM1, PDE4DIP, PKLR, POP4, PTPRO, REEP4, RNF19A, RPA1, RREB1, SHTN1, SLC38A6, SYNRG
